# dicloxacillin

Organism: Homo sapiens
Source: DSigDB
Evidence: expression signature from Connectivity Map microarrays

Down in HL60 cells (17):
- ERG28 (ergosterol biosynthesis 28 homolog)
- MIR612 (microRNA 612)
- TMEM45A (transmembrane protein 45A)
- HOPX (HOP homeobox)
- ARG1 (arginase 1)
- TBC1D30 (TBC1 domain family member 30)
- CCL4 (C-C motif chemokine ligand 4)
- ENO2 (enolase 2)
- CCNG2 (cyclin G2)
- PLOD2 (procollagen-lysine,2-oxoglutarate 5-dioxygenase 2)
- PICALM (phosphatidylinositol binding clathrin assembly protein)
- HMGCS1 (3-hydroxy-3-methylglutaryl-CoA synthase 1)
- SLC6A8 (solute carrier family 6 member 8)
- NEAT1 (nuclear paraspeckle assembly transcript 1)
- COPA (coat protein complex I subunit alpha)
- CD69 (CD69 molecule)
- MCM4 (minichromosome maintenance complex component 4)

Up in HL60 cells (5):
- LINC00273 (long independently transcribed non-coding RNA 273)
- LRTM1 (leucine rich repeat transmembrane protein 1)
- MUC5B (mucin 5B, oligomeric mucus/gel-forming)
- PTGER3 (prostaglandin E receptor 3)
- SSX1 (SSX family member 1)
